# Genes Up-Regulated In Expression In Mesencephalon Of 12 Mon Ataxin-2 KO Spinocerebellar Ataxia 2 Mice GSE55177

Organism: Homo sapiens
Source: Enrichr library HDSigDB Human 2021
Set type: gene signatures collected for Huntington's disease research
Resource: https://www.hdinhd.org/

Genes (363):
ZNF99, ZNF266, PISD, AMY1C, INVS, WDSUB1, CCNT2, ZNF600, DEPDC7, ARID4B, SOX11, FIRRE, H4C11, PEX12, AMY1B, PIGBOS1, H4C6, PBX1, CAPN5, GREB1, DUSP15, SHOC2, ZNF846, PTOV1, RBM45,
H4C14, ARHGAP15, CALML4, SSR1, RBM39, ZNF286B, ANKRD12, CACNA1D, H2AC8, INO80E, CHCHD3, KIRREL3, MACO1, SLC20A1, NAV1, NGB, TIMMDC1, RAPGEF6, NOP58, NTS, GAK, ZNF561, HARS1, COX18, SASS6,
AMY2B, H4C4, RCCD1, ZSCAN29, BLOC1S6, DNLZ, RNF166, AHI1, EBF2, BCAT2, ADGRG2, B9D1, MBP, LYPLAL1, DVL2, RPAP1, TMEM107, NOS1, RMND1, GCN1, NKTR, ISOC1, RDH13, DCTN4, PANTR1,
SLC6A17, CCL25, SNAPC3, VWA5B2, PLPPR1, THOC1, AP4M1, H2BC5, BZW2, SLC30A10, NOL11, AP1AR, MTRR, MEIG1, MAPDA, CNTN2, RPS3, ADGRL3, SIRT4, TTC28, TMCO6, MAP6, CFAP300, CDHR4, H4C5,
PLXNA3, ADAMTS4, COMMD7, H2AC4, BAZ2B, HTR4, GRIK1, GPATCH11, SNHG11, SGSM2, OPA3, EPB41L2, LCOR, QRSL1, CXCL13, PRPF38A, FABP7, H4C9, NPAS3, MAST2, AKR1C2, FAM32A, MATN2, ADAT2, DNAI1,
FAM227B, MED29, METTL8, ALDH16A1, GDPD3, ZC3H11A, NLE1, ANK3, ENY2, ZFP14, AKR1C1, TTC3, EIF2S2, OBI1, MEG3, GRIP1, CUEDC1, MAP2, TFAP2B, MAP10, ACVR1C, UAP1, MARCHF7, RWDD3, ZNF880,
HPCA, TPMT, CALR3, ZNF208, COPS7B, CLASP2, AMY2A, ATP10D, RESF1, PSIP1, SYCP3, ZNF729, MED1, SUMF2, SKP2, H4C3, GPX3, ENKUR, G3BP2, NSF, ZC3H13, KPTN, EXD1, ARHGAP36, ADI1,
PLA2G4E, REC114, CCNA2, SRSF11, PABPN1, CSNK1G1, TNRC18, METAP2, MTSS1, ZMYND8, KMT2C, MEG8, CPLANE1, SLC15A2, ZC3H11B, RO60, INTS8, PAM, THUMPD1, SFI1, NOL4, FLNB, PNCK, TASOR2, NUP62,
AP1S3, PNISR, FKRP, CATSPERE, MIR9-2HG, EIF2S3B, DUSP12, LTBP3, N4BP1, NEDD4L, GPR149, COA8, MTREX, ZNF493, VPS33A, ELMO1, MYT1L, BAIAP3, SP1, EPB41L1, EDIL3, OLFML1, ANKRD11, NKD1, NRF1,
SLC25A51, TMEM117, PRXL2C, GPR137B, RAPGEF3, SLC25A52, AKR1C3, CCDC25, CIAPIN1, YWHAZ, LSM12, GNL2, CABCOCO1, CPSF4, MYO9B, GNAS, PLIN3, NTN4, TMEM87A, GOLM2, AMY1A, ZNF107, ACIN1, CPM, CIDEA,
BBS7, NTRK2, DANCR, NDUFA12, ZNF45, FHIP2A, GALNT6, BEX4, PXDN, FBXL6, OVGP1, ADARB2, RNPC3, MAST4, H4C1, TIA1, FBXO44, UBA6, GPC6, AKR1C4, PRSS41, SEMA6D, LRRC4C, TUSC1, GABRG3,
ZNF23, TTLL3, DCX, UBE3A, KCNJ9, HELQ, FLYWCH2, CMSS1, PAIP1, SDC4, SPOCK1, BDH1, PPIL3, MMP16, ACER2, ELOVL7, TRPS1, COQ4, CDH10, H4C16, TWF1, PUS7, SPIRE1, IGF1R, CLPTM1,
ATG4A, COMT, PLVAP, RABGAP1, TRUB2, CERS5, HDDC3, NIPBL, DCAF15, CDK12, MTTP, H4C13, CSF2RA, H4C2, MEIS2, TRMT13, BRIX1, ZKSCAN8, BRD8, LPCAT1, RLF, TSC22D1, DNAH1, TUBGCP5, EIF2S3,
ZNF562, ZNF91, SYPL1, DCPS, CHD2, USF1, CYFIP1, CWC22, PNMA8B, RIOK3, CAPS2, H4C15, UGGT2, H4C8, SNX30, GPKOW, SLTM, ZNF286A, H4C12, ATP1A2, ETNK1, SLC25A10, MAGI1, TRAPPC6A, NOC4L,
ZNF704, CDK13, CELF6, APOC1, PPWD1, NFIA, PAFAH1B3, PPP1R15A, IFTAP, ESCO1, TPBG, SCN9A, NOSIP

Study: GSE55177
